Screen: Cell-essential genes and growth restrictive genes in BJAB
Species: Homo sapiens
Database: BioGRID ORCS
Description: The authors screened lymphoma cell lines and determined which genes are significantly enriched or depleted after 14 doublings.
Cells: BJAB (B-lymphoma cell line)
Setup: Timecourse, 14 Doublings
Phenotype: cell proliferation
Library: GECKO v2 (CRISPRn, knockout, Cas9)
Format: Pool, positive and negative selection
Genes scored: 18862
Analysis: Mann-Whitney U test
Hit criterion: Score.2 (FDR) < 0.05
Study: Reddy A (2017), PMID 28985567

Hits (1391):
WDR74 DUX4L8 MYC H2AZ1 RAD9A POLR2I TBCA EIF1AX MFN2 RAD21 TRMT112 PSMD8 SF3B4 HINFP SS18L2 ACTB RAD17 ATP6V0C PPP2CA COA5 KIF4A RPL18A TONSL RARS2 PTPN23
FARSA PUF60 PAICS CRCP SNRPD2 DNM2 WDR18 EIF6 UBL5 GAPDH FDPS RPL12 MRPL57 CTDP1 TXNL4A LONP1 HNRNPU TAF13 HARS1 SCYL1 RNF113A RPL9 POLG2 EIF2S1 PPAT
CENPM WASHC1 SPOUT1 HSPA8 TBCC POLR2D TUBGCP4 YARS2 GTF3C6 FXN IARS2 RBM18 VMA12 SCD CHORDC1 DHX9 SPC24 CENATAC NELFCD DROSHA MARS2 EMC6 MAT2A CENPW CDIPT
DCTN3 POLR2L RAN RPL37A NELFB RPS27 MCM5 CIAO2B SNRPD1 DDX27 DRAP1 HAUS8 SOD1 ASH2L COPE DUT SRSF1 RPL3 ATP6AP2 DPAGT1 POLR1H CARS2 POLR3K SLC25A26 PSMD13
DBR1 YY1 ELP5 CAPZB DIS3 RPL8 VPS25 RRAGA POU2F2 SNRNP25 MRPL53 CTU2 RPS11 CHEK1 NDC80 SNRPD3 PCYT2 POLA1 SEC61A1 PCNA PTMA RPS29 SF1 ATP6V0D1 HUWE1
ISG15 ATP6AP1 SF3A3 SSU72 MBNL1 SNRPF CDC45 EED UBE2N EEF1A1 NAPA HIC2 REV3L SDHB PKMYT1 TUBG1 GEMIN5 RPL32 RPS12 NHP2 HSPA5 USO1 PPCS SKIC3 MRPL4
PCYT1A SYS1 EMG1 DCPS RPL13 NARS1 PPIL2 TRAPPC4 UXT IDH3A IMP3 PDPK1 TMEM191B TSR2 DDX56 NAE1 DHODH MEGF10 WDR24 ANAPC4 XRCC2 WDR1 SCFD2 ELOB SMARCB1
HSPE1 PGAM1 EIF4A3 NUDC CSTF3 PLK1 ISCA2 SEH1L MRPL44 SREBF2 RPL36A RMP64 TLCD1 SON DHFR RPL15 SNU13 BRF1 NIFK ENY2 CSE1L ATL2 OSGEP SSB DPH3
VMA22 METTL1 AGAP4 FBL SRCAP-AS1 VPS51 MRPS2 ZNF492 TRAPPC1 DHX35 RPL10 WDR83 NBPF11 DGCR8 RPS18 AHCY UBA2 SNAPC5 SPDL1 XRN1 DDX49 LARS2 RIOK1 SCAP ARF1
SART3 KMT2B FPGS BCL6 ZBTB17 HEMK2 ABCB7 THOC3 CSK ZNF335 PSMC1 KPNB1 TPI1 ANKLE2 KAT7 IMPDH2 RBM22 RNPS1 MED14 AURKB RPP38 POLE2 CCT4 GOLGA6L4 TEN1
CDC16 RPF2 EMC4 RPLP0 SUPT6H HSD17B10 H2AX PRPF19 SMC2 MRPL10 PRELID1 MESP1 UBE2M MMGT1 RABGGTB RPL38 RUVBL1 EIF2B2 NPLOC4 GTF3C1 GTF2B RPS23 RPL4 SFSWAP PTPN6
TEDC2 FOXO1 DDX18 SPDYE5 POLR2J ANKRD13B GMPPB PCBP1 RPS19 RPL23 AP2S1 RBM14 LINC03124 GFER HACD2 WAC DAD1 EIF3I SSRP1 EIF3H DARS2 RICTOR SUZ12 DONSON ATP6V1B2
PSMB5 ACTR3 VPS28 COG4 IMP4 MED21 UROD TRAIP RPL13A RPS5 SNW1 H2AC20 LSM11 PSMB3 FAM157A SRP9 PRPF8 VHL ARPC2 ANAPC2 PPP4C MED30 ISG20L2 EIF4G1 MAD2L2
TUFM TMEM191C EIF4E MED15 NELFA RRAGC PRELID3B SOD2 NAA10 CDC23 KDM5C PRPF38B EIF3A PTPMT1 RPA2 PDCD2 SMARCA5 DHDDS U2AF1 LRCH1 NMT1 IPO13 TUBE1 CRKL RPS19BP1
RPUSD4 NOP16 POLD3 POLR2C RPS14 CIAO1 NUP93 PFN1 PISD RPS24 HDAC3 RPL39 ACSL4 COPB2 HAPLN1 ESRRG WDR43 TSR1 XAB2 WDR33 CCT8 UTP14A SNRPA1 ARMC7 LPCAT3
TICRR RPL18 RPL7 CCNT1 SNRNP35 FNTB INO80C CCNA2 BARD1 EIF3J SMC4 NARS2 AMFR RPS28 EIF2B5 RPA3 SARS2 DYNLRB1 PSMC5 MRPL41 RPL27A COQ4 FOXD4L1 MVK RPL11
RFC3 GEN1 MCM2 NOC4L MED23 CSTF1 CENPI ATP2B1 FNBP1 RRP9 PSMD3 SYMPK GTF2A2 TUBB TMEM208 TUBGCP3 RPL19 BCS1L GINS1 SMC3 SRSF3 HID1 VASP FDX2 MED8
LSM7 NAA25 RFC5 CABIN1 NBPF1 PPAN MCM4 LAMTOR3 KMT2A NOPCHAP1 GTPBP4 SLC39A7 ROMO1 HMGB1 PGRMC2 RASA4 YARS1 PPP1R10 PPCDC AFG2A SRSF10 CPSF1 ZDHHC8 CIT ERCC2
ARL2 EXOSC2 LETM1 NSMCE2 USP5 SUDS3 DNLZ GNL3 SUMO2 SF3A2 MRPS26 PRC1 GINS3 LAMTOR2 NSMCE1 SARS1 TADA3 GTF3C3 PDRG1 NDUFB10 FANCF UPF1 CCT2 POLR1E RBM17
PMPCA NLE1 GPN3 UBE2I PCID2 RFK TRAPPC8 WDR59 DDX5 CIAO3 BOP1 CDCA8 GRPEL1 DGCR6L MRPL12 PCGF1 WDR55 ATP5MF DET1 DHX16 CCDC188 RPS26 ELP2 RPS13 LARS1
UBA1 PRPF31 MRPS21 NBPF9 H2BC21 VARS2 CDK12 HAUS5 MRPS25 PRPF18 PSMD11 GARS1 DARS1 KDM2A DHX15 GINS2 TSEN54 GET4 PARS2 NCLN SLC7A6OS TEFM FDXR UTP15 HEATR1
UQCRFS1 EIF3D ACTG1 ECD RPL6 PMPCB HAUS1 BRI3 GOLGA6L22 TAF8 EIF2S3 UTP3 MAD2L1 MBTPS2 MTOR TP53RK DAP3 SIN3A PI4KB WEE1 TEDC1 CEP120 POP5 MCM3 OR4F17
ZNF574 COPA ARGLU1 DDX3X TFB2M MRPL23 NOB1 EEF2 HEATR3 AP2A1 THAP7 ARFRP1 HAUS3 AHCTF1 CHP1 GOLGA8O DR1 NRF1 NUMA1 SDHD TRA2B GTF2E2 ATP5ME CYFIP2 TRIAP1
SLU7 CMPK1 COX15 ATP5PB HAUS4 DTYMK ELOC ZSWIM8 ALG1 ORC6 RPS20 NDUFA2 TOP2A ESS2 RNMT HNRNPC UHRF1 EMC3 GABPA PSMC3 EHMT1 RBMX UNC50 PGS1 IREB2
MED10 SUPT4H1 TOMM22 MCM6 FANCE ZNF644 EIF3K HSPA14 MIS12 SNRNP200 SRCAP SRPRA H3C15 IDH3B ZMAT2 ZNG1A CPSF4 MED27 GTF3C5 UTP25 SF3B2 NDUFAF3 POLR1C SF3B1 FOXD4L4
MIOS THAP11 NUP85 UQCRC2 CDK11A ETNK1 MCM7 TMA16 BID PRPF39 PSMD7 ATP1B3 SRD5A3 HSF1 DDX47 DHX36 RAB6C CFAP298 TNPO3 POLR3A RPLP2 CPSF3 GFM1 RACK1 MRPS12
NDUFA13 SMU1 ZNHIT6 PNKP FAM50A NUTF2 PHB2 KDSR RRS1 SACM1L WDR75 ADSS2 PCF11 NCAPD3 EPS15L1 GATAD2A PGD SPDYE2 MRGBP WDR82 HCFC1 CUL2 ATP5F1A CFL1 RPP25L
STAG2 MRPS18C GAK RABIF NDOR1 PFAS POLR2A USP18 COQ2 BPTF MRPS7 NOP58 DKC1 NKAP CKAP5 COASY MRPL13 SEC61B ANKRD49 DHX33 UTP23 MOCS3 SPC25 SUCLG1 SGF29
FANCL WDR3 AARS2 EIF3B BTAF1 HUS1 NEMF WASF2 RPA1 ATP6V1H SPATA31A7 AGPAT2 EIF2S2 UFD1 MDM2 RBM39 ITPK1 KANSL2 RAE1 URB1 TXN UBA52 PSMD12 FAU MRPL34
NCBP1 PET117 FARSB MRPL28 VPS13D TAF1 MRPL3 PSMA5 NEDD8 RBX1 LCP1 NUP153 ELOF1 PRIM2 LSM2 INTS13 SPDYE3 SDHAF2 LAS1L NDUFS8 RPS15A COA7 YJU2B BRIX1 NHLRC2
NUDCD1 DDX10 COX4I1 GTF3C4 PRPF4 SDF2L1 GET3 ALDOA AP2B1 NFS1 MTREX NSMCE3 RPL5 ARPC3 PHF23 FTSJ3 UQCR10 TFDP1 FANCA SDAD1 MRPL18 UBE2Q1 KANSL3 PSMA6 DIDO1
PIAS1 RBSN CCNC TTC14 EXOSC4 DPH1 GOSR2 MRPS22 RSL1D1 SLC3A2 LYN MED12 NUS1 CA5A NIP7 PAK1IP1 SKA1 ANAPC15 COPS6 CHKA SMC1A PHB1 NAA38 PSMB1 TRIM28
EEF1B2 VPS54 NUDT21 GOLGA6L1 NPIPB5 TSC2 DDX41 CUL1 PUM3 RIF1 STXBP3 NSL1 SRM UTP20 HNRNPK BCAS2 NCAPG2 RPS25 ABCE1 CTR9 DYNC1H1 SUPT20H PAM COA3 MDC1
TFRC CHMP3 SREBF1 TUBA1B ICE1 IGBP1 PHF5A RANGAP1 AQR POLD1 SMG6 NGRN PGP CARM1 KNL1 CMTR2 NAA30 NGDN SASS6 TXNRD2 CHAF1B GTF2H2 CDC20 GPKOW CCT5
KLHL22 COPS2 FANCD2 MED6 STARD7 EIF4B BORA BRIP1 CTU1 CDC73 SNAPC2 GDI2 TBL3 CBFA2T3 RPL7L1 EIF5A SKP1 TPR FOXRED1 PES1 NUCLEOLIN DMAP1 BANF1 PYROXD1 COA6
USP17L11 PSMD1 PPIE DHRSX RPN2 GPCPD1 SCFD1 SERF2 TKT CHD8 CDC5L NSUN4 MRPS11 MGAT2 POLR2F BCL2L2-PABPN1 RPL30 SFPQ P2RX6 PSMB7 ATP6V1G1 HDAC1 PELO RPL7A SPOP
CD79A CEBPZ VMA21 BRCA1 DENND1A MTG1 PPWD1 CYTH1 PSMD4 MYBL2 GOLGA6A NOLC1 SENP6 MRPS18A MRPS31 RPL28 CTNNBL1 PIGS POTEE RPS15 ERCC3 NCBP2 RPS7 ZZZ3 CENPL
MVD RPS9 CHM TPT1 NUP58 TPX2 VPS26A ARPC4 BRK1 MSMO1 THOC1 TARDBP NELFE USPL1 YEATS2 NOMO1 FANCM MIEN1 MRPL47 TRMT6 PDSS2 MED19 TANGO2 STX4 WDR4
CINP TMX2 CDK10 PTDSS1 COG7 H2BC12 RNGTT MLLT10 COPS4 FNBP4 DCAF7 SNRNP40 HDAC8 FCHO1 TAF10 MAPKAP1 TADA2B NOL6 KCNJ9 DCLRE1B ELOVL6 BOLA2 RXRB AP2M1 NMD3
SAPCD2 NPAT USP22 YBX1 C22orf39 SRGAP2B STRAP TRNAU1AP CENPP SRP72 INTS15 DOT1L DCAF13 CPSF2 SLC35A2 TELO2 PPRC1 SCARF2 GABPB1 SAP30BP TIMMDC1 EXOSC1 RPL34 SDHC RNASEH2B
TAF1B C10orf88 RCC1 GNAS IKBKG SNX30 MYH9 CLPB LIN28B PALB2 DHPS CMTR1 NBAS POLR2B KDM8 POLR3E SKA2 TBX1 LIPT1 NOTCH2NLA PDXK OLA1 MED17 EBNA1BP2 PGGT1B
NOP53 BRF2 COX7C CT45A1 EIF3L CCDC86 RNASEH2C TAF5L CCDC12 RPS21 EIF3C AKT1 NDUFA3 RTN4IP1 PAF1 AKIRIN2 VPS72 ACTR2 DDX52 NCSTN CDS2 TDP2 FMC1-LUC7L2 CEP57 MTCH2
MTERF4 EIF1 CPTP VPS16 CCNL1 RUVBL2 PRPF6 DEFB118 NPRL3 CHERP HYPK PDCL3 TGFBR3 PCIF1 KAT6A PFDN6 PSENEN XAGE1A PRRC2A SLC25A19 CFAP410 NDUFS2 SCGB1C1 DDI2 MTR
BUB1 ANKHD1 ATP5PO AHSA1 TMEM52 GPS2 NDUFV1 OGT RRP36 CTAG1A CSAG1 RAB14 PLGLB1 GAB4 DDX24 COPB1 GPATCH8 CWF19L1 CRNKL1 NDUFAF1 COL20A1 LGALS9B RACGAP1 ANKHD1-EIF4EBP3 ZFAND6
PSME3 CEACAM7 DDX11 PRR20A TUBGCP5 PWP1 SRRM2 TP53TG3 STC2 MTG2 CLK2 THAP12 ZMAT4 SKAP1 MOXD1 UGT1A1 NIPSNAP3A SERPINA12 MAP3K7 TRPV5 FGG COL21A1 UBLCP1 ABCA10 MORN1
PGAP1 ERGIC1 PLA2G7 DEFA1 ZSCAN22 NFKB2 XKRY MTRNR2L6 CFAP47 TMEM140 TRDMT1 B4GALT1 KMT2D NDFIP2 ZNF880 EIF2AK3 EPPIN INSYN1 CITED1 C6orf120 RAB3D CHRNA1 NR2E1 LDB2 LRBA
KIF13A MAGEB18 MANSC4 PDE2A TMX3 PHEX SAMD3 SAR1A TCERG1L SERINC1 TMSB15A CCDC15 TTR ANP32D KLK8 RBMY1A1 RFPL4A CTSC DNAJC13 EPGN AP1M2 SOS1 DBT PRH2 RFX3
ASPA GABRA5 TSPY1 CARD11 TAS2R20 SLC24A5 C3orf22 CLVS1 OR10A7 HNRNPCL1 ZDHHC13 ARMC8 ZNF184 MEFV WTAP ZNF217 TRAM1 ABHD8 RNF112 PPP1R12C VNN2 WHRN LZTS1 OR6C65 EXOC3L4
TRPT1 VIL1 MUC4 MYO3B WDR89 MTTP NLRP14 INSM1 FRMD1 TRIM77 NIPAL1 TMEM131L OR10G2 CERS6 DIRC1 ARIH2 ZMPSTE24 CYP11B1 OR2A2 PGM1 CSN3 ZNF260 SERP2 NRSN1 DPP8
NEK11 RUSC2 RAB5A EVA1A GCC1 CIC SDHAF4 CARD17P CD180 COLEC10 TRIM33 CCIN FCN2 TP73 LINC02876 SPATA9 RIPK4 HSDL2 ENPP2 PLAAT5 PPP6R1 CAMKV ANKDD1B SS18 BBS4
MORF4L2 TMEM196 DIXDC1 HBM ODR4 FAM135B CMIP PRPS1 MKLN1 R3HCC1L INO80E ITPRIP KICS2 SYT3 MARK3 MRPL1 MFN1 WFDC8 ZNF443 RAI1 DNAJC5 HLA-DMB KIF3A CSNK2A1 PRDM4
N4BP1 ZNF491 ABHD3 RALGAPA1 ZNF287 UPRT ETV5 HIF1A COX7A1 F9 VXN RSPH3 ZNF445 TBC1D1 NFRKB SYNPR USP19 FOXK1 GLS FAM8A1 PCBP2 PHF21A DEAF1 CYP4Z1 CPNE5
VMO1 VWA2 WDTC1 CST8 UBR3 ZNF787 CYP51A1 BLMH MARK2 SLC4A4 TTLL4 C15orf32 UBR5 TWIST2 NAP1L1 EP300 G6PD FBXL17 MFAP3 RCOR1 GGNBP2 PRB1 INO80D HCAR2 UBE2F
ZFP91 MORC2 SPEN RNF7 STOML2 FIBP UBE2G1 TMEM106B ZHX1 FBXL5 MAML1 SRSF5 CLPP SLC20A1 LPGAT1 NXPE1 PRKCD POU2F1 STAT1 SAP30 MYLIP GGH IFNAR2 HSP90AB1 BLNK
TFAP4 IFT70B FASN LYL1 TMEM120B NR3C2 LSS RHOT2 SOX6 TYK2 PRKD2 SKIL SMG9 JAK1 LEMD3 RLF CARNMT1 TIMM17A IRF9 AIP LDB1 ZNF292 KDM6A MAML3 TIPRL
ABHD18 AMBRA1 PPP4R3A ZMYM3 SKI ADIPOR1 SGPP1 MBD1 KEAP1 PPP4R2 SSBP3 STAT2 BACH2 HHEX TOX SMAD4
